Organism: Mus musculus
Source: Enrichr library Ligand Perturbations from GEO
Set type: genes differentially expressed after treatment with a ligand
Resource: http://www.ncbi.nlm.nih.gov/geo/

Up-regulated or higher (375):
Lman1, Nop56, Atp5mk, Creld2, Rbms1, Mien1, Vti1b, Ppp1r3b, Psma4, Timm23, Arln, Larp1, Acp3, Cdk6, Gadd45g, Thy1, Eef1e1, RAB1, Cisd3, Id2, Gpd2, Eif2s1, Cd55, Ctsg, Tent5a,
Rpl6, Hk2, Clptm1l, Odc1, Rhoq, Set, Rps6-ps4, Psmb7, Ghitm, Anxa2, Csn2, Psma3, Fkbp2, Nckap1, Slc35b1, Rpn1, Pfdn4, Utp4, Sdhb, Tnfrsf11b, Uqcrb, Spcs2, Nhp2, Mgat2, Srm,
Il23a, Psma2, Lta, Pdia3, Aimp2, Mthfd2, Amd1, Ccdc142, Stk39, Rsl1d1, Eomes, BC031181, Mcm2, Prdx5, Eno1b, Eif4a3, Lrp12, Tnfrsf9, Cyba, Cacybp, Rpia, Atp5f1a, Vdac2, Fxyd5, Pno1,
Pak1ip1, Tec, Ddost, Pfn1, Larp4b, Padi2, AI790276, Atp5mf, Rras2, Sec61a1, Eif6, Emp3, Fkbp1a, Srp9, Zbtb32, Ltb4r1, Srp14, Pcna, Fth1, Tuba4a, Slc2a1, Cyb5a, Pkm, Syngr2, Kcnmb2,
Il2rb, Dynll1, Ppia, Srsf9, Gnl3, Sub1, Serinc1, Atp11b, Srp72, Havcr2, Ptma, Ankrd37, Znrf2, 3930401B19Rik, Myc, Fbxo28, Psma7, Tubb6, Degs1, Actb, Gm6788, Rars1, 1200015M12Rik, Hsp90b1, Hopx,
Acot7, Atp2a2, Tmem165, Eif4a2, Ldha, Cnbp, Fen1, Srp19, Tuba1b, Wnk1, Ppa1, Casp8, Mrfap1, Gorasp2, Gm10293, Lilrb4a, Anxa5, Afp, Mmadhc, Dennd11, Septin9, Tnfrsf18, P4ha1, Gpx8, Crisp1,
Gpr180, Serp1, Atp5me, Tmx1, Prmt5, Srp54a, Mrps17, Ranbp1, Gmppb, Edem2, Gcsh, Cd244a, Sar1a, Tmem119, Gm7334, Lcp1, Ccng1, Cdk2ap1, Mob1a, Tmed9, Il2ra, Vcp, Pin1, Socs3, LOC381765,
Ssr3, Bmerb1, Polr2k, Pilrb1, Gzmb, Bms1, Pfkp, U2af1, Chchd4, BC094435, Etfb, Cysltr1, Cish, Emg1, Lrpap1, Aco2, Cct6a, Elovl4, LOC665506, Speer1h, Ost4, Pecam1, Lat, Nts, Tomm5,
Polr1d, Ssr2, Spcs3, Dnajb11, Slc7a1, Sap18b, Psmd12, Ddit4, Tspan13, Rheb, Got1, Ier3, Mif, Arf4, Pim3, Manf, Brinp3, Polr2l, Mxi1, Nup35, Txndc5, Phb1, Cst7, Cct7, Oaz1-ps,
2700079J08Rik, Nop10, Hspa8, Hmgb1, Ran, Snap47, Cox17, Timm17a, Romo1, Slc44a2, Pstpip1, Actc1, Erp29, Lsm4, Mrto4, Spcs1, Nabp1, Batf3, Csn1s1, Ccnd2, Cd48, Tmed5, Moxd2, Snrpd2, Laptm4a,
Hspd1, Ostc, Kpna2, Hsp90aa1, Timm8a1, Emilin2, Cdk8, Nfil3, Hspa5, Gm11847, Procr, Usp39, Mdh2, Mybbp1a, Mdfic, Srsf5, Ywhah, Mogs, Bcap29, Fbl, Ptpre, Golga7, Tes, Atp5pf, Calr,
Nifk, Itga6, Nup62, Sec23b, Cmas, Cbfb, Arf1, Srsf2, Pebp1, Eef1a1, Mrpl12, Bzw1, Bsg, Furin, Rhox5, Lrrc8c, Ifitm2, Atp6v0e, Abcb9, Mat2a, Gm2710, Pdia6, Immp1l, Cox6a1, Tipin,
Psmb2, Arpc3, Rexo2, Atp6ap2, Errfi1, Adam19, Tcp1, Nfkb1, Zfand6, Cndp2, Csn3, Hbegf, Chsy1, Morf4l2, Wdr1, G3bp2, Rhox2a, GM19420, C1qbp, Gm13363, Yif1a, Aqp9, Lrrc59, Dnajc9, Cycs,
Med28, Actr3b, Erh, Ftl1, Pomp, Znhit1, Nkg7, Rpn2, Srd5a3, Snrnp27, Selenos, Timm10, Hnrnpu, Chchd1, Lgals3, E430024C06RIK, Atp5mc3, Uso1, Cct2, Grpel1, Prf1, Tmem248, Selenok, Psmd14, Basp1,
Osm, Fam20a, Gapdh, Eif4a1, Gps1, Hsd17b12, Tpi1, Anxa8, Bnip3, Hax1, Prkar1a, Bud31, Sec61g, Irf8, Eif5a, Pgam1, Cct3, Clnk, Tmed2, Metrnl, Tgds, Ssrp1, Gm10221, Cox7a2, Prmt1

Down-regulated or lower (225):
Zfas1, 2410006H16Rik, 9630010G10Rik, Abracl, Acadl, Acot10, Actr3, Adcy7, Akr1a1, Anxa1, Arhgdib, Asns, Atp5pd, Atp6v0d1, AW112010, Bri3, Btg1, Cbx4, Cd3g, Cd52, Cd53, Cd96, Cdc42ep3, Celf2, Cfl1,
Cmtm7, Cnn2, Cnppd1, Coro1a, Cox4i1, Cox7a2l, Ctla2a, Ctla2b, Ctsd, Ctsw, Dazap2, Dctn2, Dctn6, Dennd4c, Dnajc15, Dsc2, Eef1b2, Eef2, Eif1, Eif3e, Eif3f, Eif3i, Eif4b, Epsti1, Ero1a,
Esyt1, F2r, Fasl, Fcgr3, Fermt3, Fkbp8, Glrx, Rps18-ps6, Gm10268, Gm12191, Gm12508, H3f5, Rpl37rt, Gm16409, Gm3150, Supt4b, Gm4076, Gm5526, Gm6402, Gnai2, Gpsm3, Gpx4, Grina, Gstm1, Gsto1,
Gyg1, Gzmc, Gzmf, Gzmg, Gzmk, H1f2, H2-L, H2-Q6, H2-Q7, H2-T23, H2az1, Haus8, Hmgcs1, Hmgn2-ps1, Hp1bp3, Hsp90ab1, Ifitm3, Itgax, Itm2b, Jdp2, Kars1, Klhl30, Krtcap2, Laptm5, Lax1,
LOC100044627, LOC100048552, LOC100503055, LOC100504949, LOC630855, Lrp10, Ly6c1, Ly6e, Macroh2a1, Map1lc3b, Mknk2, Mt1, Mt2, Myo1g, Naca, Ncf4, Ndufs2, Nherf1, Nptn, Nup210, Os9, Paip2, Pbxip1, Pcbp2, Pde3b,
Pglyrp1, Gpi1, Plac8, Plcg2, Pld3, Plin2, Plp2, Prdx1, Prr13, Psmb9, Ptpn22, Ptprc, Rac2, Rbl2, Rgs1, Rilpl2, Rnaset2b, Rp9, Rpl10, Rpl10a, Rpl11, Rpl13, Rpl13a, Rpl14, Rpl17,
Rpl18a, Rpl19, Rpl22, Rpl22l1, Rpl23a, Rpl26, Rpl27, Rpl27a, Rpl28, Rpl3, Rpl32, Rpl34, Rpl35a, Rpl36, Rpl36a, Rpl38, Rpl39, Rpl7, Rpl7a, Rplp0, Rplp1, Rplp2, Rps10, Rps11, Rps12,
Rps12-ps24, Rps13, Rps15, Rps15a, Rps16-ps2, Rps20, Rps21, Rps23, Rps24, Rps27a, Rps27rt, Rps28, Rps29, Rps4x, Rps6ka1, Rps7, Rps9, Rpsa, S100a10, S100a11, S100a4, S100a6, S1pr4, Saraf, Sash3,
Sat1, Selenop, Sema4a, Serinc3, Shisa5, Snhg8, Snrpe, Sqstm1, Srrm2, Stk17b, Sytl2, Tagln2, Tbc1d10c, Tbca, Tmem50a, Tmsb15a, Tmsb4x, Tprg1l, Trp53inp1, Txnip, Ubald2, Ubc, Vasp, Vim, Ypel3

Gene list: interleukin-2_mouse_Cytotoxic T cell line_GDS3222_ligand:212
Study: GDS3222
